Organism: Homo sapiens
Source: Enrichr library L1000 Kinase and GPCR Perturbations
Set type: genes differentially expressed after knockdown, knockout, mutation or overexpression of the named gene
Resource: https://clue.io/

Up-regulated or higher (300):
ADRA1B, OR3A1, FEM1C, AURKAIP1, SLC2A8, GRIN2D, HCRT, ZP2, CYP19A1, PARP11, NEUROD2, CACNG1, SORBS1, CAV3, IL12RB1, ATP2B3, UGGT2, C1orf56, GPR176, KCNJ13, FGD6, HOXA2, PTCH1, CALM2, MCM3AP-AS1,
SUV39H1, SPATA6, TTTY15, SSH3, CCNF, H4C13, FUBP1, LIG3, MYO7B, B4GALT6, TOX4, MAML3, ALDH3B2, FOXL2, IFT70A, VIPR2, UCN, LRP1B, NTNG1, FAM120C, DCUN1D4, VENTX, ZNF665, CALR, SLC16A2,
RASSF7, PLEKHA2, BRF1, SARDH, KCND2, PCDHGA11, DHRS3, YWHAB, SSTR5, PDC, MTHFR, SELPLG, OR2J2, ARL3, RFXAP, PDGFB, CNR1, BMP5, SEMA6B, CDH4, ORAI2, GATB, BIN1, LRRC49, ZNF268,
HELLS, OPRD1, AFF3, NLGN1, LAMA2, PACS1, ANGPT4, SCRG1, LAMA5, ZNF280D, GCNT2, JPH2, HSD17B1, ZNF277, POLR2D, PLXNB3, LMTK2, CNTRL, NEUROG3, PCDHGA3, PHF21A, PMS2P5, PSG7, NECTIN1, IGF2-AS,
ATP5F1C, PVT1, KCNQ4, ICAM3, FPGS, SCN8A, FCGR1A, CPLANE1, ACTB, GDF10, PURG, SPAG11A, TMEM8B, CREB3, KCNE1, SUZ12P1, DPYSL4, TPI1, EIF3E, HOXD3, COL17A1, BCL2L11, PLCL1, GADD45GIP1, MYRF,
SEC14L3, CFAP74, PPFIA4, PPBPP2, SLC25A42, PLEKHA6, CELSR1, HYAL3, ARSL, PCDHA2, APBB2, TULP1, MYT1L, CD93, ODR4, H1-3, ARFGAP2, CADM4, CBLN1, CAP2, EXOSC10, CAVIN2, RAPSN, CCDC92, PCDHGA8,
CHM, USP48, PAK5, CD151, HCG4, LRCH1, RERGL, CSF2RA, HTR7, ZNF442, XCR1, DGLUCY, SPART, LOC284244, ZNF234, CUX1, DHDDS, ABHD6, MAGEB3, SSX7, DET1, SMARCA1, EPAS1, H1-1, PPY2P,
FUT7, HSF2BP, PPP3CB, MS4A1, FOXC2, TRANK1, KDSR, LGI1, SLC7A4, RPL13A, IGHV5-78, TCIRG1, H2AC18, HTR2C, TNNT2, GRM3, SRM, TF, ACSM1, PJA1, KANK3, CHRND, MYCNOS, PYCR1, LOC400084,
TCAF1, PTBP1, DNAI4, KCNIP1, GGNBP2, COMP, BARX2, FOXL1, CDK13, ZNF214, AOC4P, H4C7, S1PR1, ERAP1, GABRA4, G3BP1, HCFC1R1, VPS50, CATSPERB, ZNF771, GRIK1, ARHGEF6, LRAT, ARHGAP10, RFC1,
FAM89B, PLEKHS1, ISYNA1, INSIG1, SRP72, MSH3, PCDHGA1, JAK3, MUC6, RHOC, GUSB, ABL2, SPOP, CCDC181, C11orf68, BCKDHA, TRIM33, SHMT1, AHNAK2, NUP42, IL36A, SCN3B, RAB26, WDR41, DDHD2,
ARPC5L, ABCA1, LINC01963, COQ8A, DCTN2, NPEPL1, AP4S1, SETBP1, NLE1, DNAI1, ETV6, NF1, CMA1, MARF1, FAM107A, BET1L, EFCAB6, AZGP1P1, CACNA2D1, TMA16, SPTAN1, RAPGEF3, SPIN2A, NCKIPSD, EPPIN,
AKAP5, FRMD4B, ZCCHC4, TSR1, HGC6.3, SIRT5, CEP63, LSM7, MCM5, OTOF, TMEM151B, YBX1, ETNPPL, SCN2B, FAM86C1P, MAPK4, TPD52L2, PATJ, ZMYM3, SLITRK3, SLC27A3, GRIA1, C2CD3, TSPAN4, DOCK5

Down-regulated or lower (300):
ABCC8, ABO, ACKR5, ADAM20, ADCY1, ADCYAP1R1, ADD2, ADM, ADRB2, AIPL1, ALLC, AMIGO2, ANAPC13, ANKFY1, ANKMY1, AP1G1, APBA1, APOL5, ASB6, ASIC1, ASIC4, ATAT1, ATG3, ATP1A3, ATP6V0C,
BAZ2A, BNC2, BNIP1, BRAF, C1GALT1, CALB1, CAMK1G, CAMKV, CAPN2, CBLIF, CCDC28B, CCKAR, CCS, CD6, CD63, CDK11A, CDS2, CEBPB, CELA3B, CENPM, CHRD, CHRNE, CHST11, CLDN16, CNOT9,
CORO2A, CORO7, COX10, CPA1, CPLX2, CRABP1, CT62, DAB1, DCAF17, DDX47, DENND1B, DFFB, DGCR11, DND1, DOHH, DOK2, DSCAM, DTX3, DUS1L, DZANK1, EDA, EDC4, EFR3B, EIF1, EMX1,
EPHB6, ERICH1, ESS2, ESYT1, EXOC7, FABP2, FARSA, FBXO28, FBXO34, FEV, FGF4, FOXD1, FOXRED2, GEMIN7, GJA8, GJD2, GNAO1, GOLGA1, GP1BB, GPR45, H2AP, H2BC3, HAL, HAND2, HDAC1,
HIF1A, HP1BP3, HSPB6, HTR3B, ICMT, IFNA21, IKZF5, IL4R, INPP5B, IRS4, JMJD6, JOSD1, KCNC2, KCNE2, KCNJ1, KCNJ14, KCNK10, KCNQ1DN, KCNS1, KHDC4, KIN, KIR2DL2, KIR2DS1, KIR2DS2, KIR3DL1,
KIR3DL3, KLHDC10, KYAT1, LARP1, LDHC, LETM1, LILRB3, LIM2, LMO1, LOC440792, LONRF3, LTA, LTN1, LZTR1, MADCAM1, MAFK, MAGOH2P, MAN1B1, MAP4K2, MAPK8, MARK2, MARK4, MC5R, MID1IP1, MIER2,
MLN, MMP2, MMS19, MOCS1, MPC2, MRPS18C, MS4A3, MXI1, NCLN, NCR3, NDUFA13, NDUFA9, NEUROD6, NFYA, NHERF4, NOS1, NPHP4, NPPA, NPTX2, NRF1, NSG2, NYX, OGFOD2, OR2S2, OR52A1,
P2RX6, PAX8, PAXBP1, PCDHB1, PDIA2, PELO, PEX5L, PGGHG, PGPEP1, PHF11, PHLDA1, PLA2G2F, PLEKHA5, PLEKHM2, PLIN2, POM121L9P, POU6F1, PPARD, PPIA, PPP2R5D, PPP3R1, PRDM1, PRKCG, PRRG3, PRRG4,
PRX, PSCA, PSMD2, PTMA, PTPRN, RAB3GAP2, RAD17, RAD51D, RANBP2, RND3, ROBO4, RPAIN, RPAP1, RPL31, RPS3, SARS1, SCAMP5, SCAND2P, SDC1, SDF2L1, SEMA4F, SFTPD, SGK2, SH2B2, SH3GLB2,
SIRT2, SLC17A4, SLC1A6, SLC35G2, SLC38A1, SLC39A2, SLC5A6, SLC66A1, SLC7A5, SLC7A6, SNIP1, SNRNP40, SNX29, SPATA2, SPP1, SRRM2, SRSF2, ST3GAL1, STAT5A, SV2C, SZT2, TAF5L, TAS2R4, TBC1D19, TBX4,
TCF3, TEC, THRA, THUMPD2, TIMP1, TIMP3, TJAP1, TMCO1, TMEM50B, TMPRSS4, TMUB2, TNFRSF21, TNK1, TNR, TOP3B, TPPP3, TPSD1, TRAPPC3, TRIM15, TRIM23, TRIM48, TWF1, UBE2M, UMOD, VDR,
VIM, VPS53, VRK3, VSIG10, WDR25, WDR26, WDR55, WNT10B, WNT6, XPC, YOD1, YWHAH-AS1, ZCWPW1, ZFHX2, ZFP36L2, ZNF223, ZNF276, ZNF286A, ZNF335, ZNF557, ZNF787, ZNF8, ZNF804A, ZSCAN32, ZSWIM1

Gene list: RXRB knockdown 96h HCC515
